Set: AB-92-LS83_0.1uM
Species: Homo sapiens
Database: Harmonizome dataset NIBR DRUG-seq U2OS MoA Box Gene Expression Profiles
Description: Dose=0.1uM, Flurbiprofen targeting SC5D (Novartis, 3394)
Link: https://pubchem.ncbi.nlm.nih.gov/compound/3394
Set type: drug perturbation
Association: gene-drug perturbation associations by differential expression of gene following drug perturbation
Measurement: gene expression by RNA-seq

Increased expression (27):
- RPS14 (ribosomal protein S14)
- RPS5 (ribosomal protein S5)
- RPL38 (ribosomal protein L38)
- COX8A (cytochrome c oxidase subunit 8A)
- RPL37A (ribosomal protein L37a)
- RPLP2 (ribosomal protein lateral stalk subunit P2)
- ROMO1 (reactive oxygen species modulator 1)
- RPSA (ribosomal protein SA)
- MYDGF (myeloid derived growth factor)
- RPS27 (ribosomal protein S27)
- POLR2L (RNA polymerase II, I and III subunit L)
- RPS29 (ribosomal protein S29)
- FAU (FAU ubiquitin like and ribosomal protein S30 fusion)
- MLF2 (myeloid leukemia factor 2)
- UBC (ubiquitin C)
- NDUFB10 (NADH:ubiquinone oxidoreductase subunit B10)
- VPS28 (VPS28 subunit of ESCRT-I)
- POLR2E (RNA polymerase II, I and III subunit E)
- RPS15 (ribosomal protein S15)
- NDUFA7 (NADH:ubiquinone oxidoreductase subunit A7)
- TIMP1 (TIMP metallopeptidase inhibitor 1)
- LAMTOR4 (late endosomal/lysosomal adaptor, MAPK and MTOR activator 4)
- UQCR11 (ubiquinol-cytochrome c reductase, complex III subunit XI)
- NDUFA9 (NADH:ubiquinone oxidoreductase subunit A9)
- NDUFA3 (NADH:ubiquinone oxidoreductase subunit A3)
- SEMA4A (semaphorin 4A)
- NDUFA11 (NADH:ubiquinone oxidoreductase subunit A11)

Decreased expression (6):
MAGED1, POTEF, ZNF740, UCP2, EIF3B, PRCC
